Radotinib_SW 1088
Homo sapiens, Harmonizome dataset Tahoe Therapeutics Tahoe 100M Perturbation Atlas

Radotinib perturbation in SW 1088 cell line (Tahoe Therapeutics)

Set type: drug perturbation
Association: gene-drug perturbation associations by differential expression of gene following drug perturbation
Measurement: gene expression by RNA-seq

Increased expression (100):
ERRFI1 IGFBP3 TGFBI HSP90B1 EGFR TRIO COL6A3 HYCC1 AKAP9 CDH13 CXCL8 FTH1 COL5A1 FN1 PHLDA1 ITGA5 NDRG1 NRXN3 PLOD2 ITGA2 SLC2A1 LOX AKAP12 LOC112694756 EFNA5
F3 IL6 SERPINE1 FAM13A ASPH LOXL2 VEGFC ANXA5 MORF4L2 VIM HILPDA ERO1A GOLGB1 ITPR1 PAG1 C1D P4HB USP34 RND3 COL7A1 DLG1 SQSTM1 COG6 LAMC1 ASAP1
IMMP2L PCBP2 SAMD4A COPA ANTXR2 ECE1 ETS1 APLP2 MYO9A PRSS23 HAPSTR1 SEMA5A LMAN1 HELZ RAB1A ARF4 ACTN1 IGF2 HMGA2 WDR41 ANXA1 FTO P4HA2 PSD3 ITGA3
ZEB2 MAP4K4 ROBO1 LDHA AGAP1 NUFIP2 DIDO1 DYNC2I1 ITPR3 FRMD4A TTC3 FLOT1 ABL2 ABLIM3 LAMB3 KDM2A RASA2 FMNL2 ATP13A3 GOLGA3 TUT7 PDGFC RAB7A TNS3 IQGAP1

Decreased expression (100):
GAPDH, MT2A, B2M, IGFBP7, PTMA, HNRNPA2B1, HLA-B, COL1A1, ANLN, H3-3B, ITGB1, HIF1A, NUCKS1, RPL11, COL1A2, HSPA5, HNRNPU, SPARC, MTPN, TOP2A, PDIA3, YWHAZ, MEF2A, EXT1, RPS2,
AP2B1, PRKDC, MT1X, VCL, SETD5, TAX1BP1, CXCL3, PDIA4, ARL6IP1, ZNF292, JAK1, KDM6A, TMSB4X, LCORL, TXNIP, TPM4, GLG1, NALF1, PTN, PABPC1, AFF4, COL6A1, IARS1, JAG1, ACTR2,
ITFG1, SDK1, TRA2A, CCNI, UBC, JMJD1C, KMT2E, PHF21A, ZNF395, ANKRD17, PFN1, LGALS1, RBM6, SMYD3, DHX29, UBE2K, FUS, VEZT, CKAP5, CDKAL1, FNDC3B, GNAS, CTNNB1, RFWD3, PRKG1,
MKI67, SUB1, TENT4A, RSF1, CALM2, TMEM131, PTGES2, RAD51B, RPL34, ZNF736, NDFIP1, HSP90AA1, RPL12, RPS25, NFAT5, TNPO3, ROBO2, RPL32, KHDRBS1, TOMM7, DARS1, DIAPH3, STAT3, MED13, SEC24D
